Carbamazepine_NCI-H596
Homo sapiens, Harmonizome dataset Tahoe Therapeutics Tahoe 100M Perturbation Atlas

Carbamazepine perturbation in NCI-H596 cell line (Tahoe Therapeutics)

Set type: drug perturbation
Association: gene-drug perturbation associations by differential expression of gene following drug perturbation
Measurement: gene expression by RNA-seq

Increased expression (70):
- EIF1 (eukaryotic translation initiation factor 1)
- CD55 (CD55 molecule (Cromer blood group))
- NDRG1 (N-myc downstream regulated 1)
- HSP90AB1 (heat shock protein 90 alpha family class B member 1)
- EPS8 (EGFR pathway substrate 8, signaling adaptor)
- ERBIN (erbb2 interacting protein)
- ZNF292 (zinc finger protein 292)
- GBE1 (1,4-alpha-glucan branching enzyme 1)
- AGAP1 (ArfGAP with GTPase domain, ankyrin repeat and PH domain 1)
- PTMA (prothymosin alpha)
- EXT1 (exostosin glycosyltransferase 1)
- HSP90B1 (heat shock protein 90 beta family member 1)
- PTK2 (protein tyrosine kinase 2)
- DSCAM (DS cell adhesion molecule)
- RLF (RLF zinc finger)
- KMT2C (lysine methyltransferase 2C)
- ARID4B (AT-rich interaction domain 4B)
- TPT1 (tumor protein, translationally-controlled 1)
- LMO7 (LIM domain 7)
- RAB1A (RAB1A, member RAS oncogene family)
- EGLN1 (egl-9 family hypoxia inducible factor 1)
- SPAG9 (sperm associated antigen 9)
- NAMPT (nicotinamide phosphoribosyltransferase)
- CYRIB (CYFIP related Rac1 interactor B)
- HNRNPU (heterogeneous nuclear ribonucleoprotein U)
- DCBLD2 (discoidin, CUB and LCCL domain containing 2)
- RPS3 (ribosomal protein S3)
- FTL (ferritin light chain)
- GOLGA4 (golgin A4)
- SETD5 (SET domain containing 5)
- PABPC1 (poly(A) binding protein cytoplasmic 1)
- RPL19 (ribosomal protein L19)
- KDM2A (lysine demethylase 2A)
- RPL23 (ribosomal protein L23)
- POLR2A (RNA polymerase II subunit A)
- NUP58 (nucleoporin 58)
- PRRC2C (proline rich coiled-coil 2C)
- WAC (WW domain containing adaptor with coiled-coil)
- YWHAE (tyrosine 3-monooxygenase/tryptophan 5-monooxygenase activation protein epsilon)
- UBC (ubiquitin C)
- USP34 (ubiquitin specific peptidase 34)
- HNRNPA2B1 (heterogeneous nuclear ribonucleoprotein A2/B1)
- ACTN4 (actinin alpha 4)
- PDLIM5 (PDZ and LIM domain 5)
- RABGEF1 (RAB guanine nucleotide exchange factor 1)
- PLOD2 (procollagen-lysine,2-oxoglutarate 5-dioxygenase 2)
- KMT2E (lysine methyltransferase 2E (inactive))
- BIRC6 (baculoviral IAP repeat containing 6)
- RBPJ (recombination signal binding protein for immunoglobulin kappa J region)
- PGK1 (phosphoglycerate kinase 1)
- TRIO (trio Rho guanine nucleotide exchange factor)
- PPP6R3 (protein phosphatase 6 regulatory subunit 3)
- ADAM10 (ADAM metallopeptidase domain 10)
- HELZ (helicase with zinc finger)
- PARD3 (par-3 family cell polarity regulator)
- MT2A (metallothionein 2A)
- TPI1 (triosephosphate isomerase 1)
- RPS27A (ribosomal protein S27a)
- ARHGEF12 (Rho guanine nucleotide exchange factor 12)
- ANXA2 (annexin A2)
- RPL31 (ribosomal protein L31)
- PKM (pyruvate kinase M1/2)
- CCNI (cyclin I)
- RSF1 (remodeling and spacing factor 1)
- LDHA (lactate dehydrogenase A)
- EEF2 (eukaryotic translation elongation factor 2)
- PFN1 (profilin 1)
- SRPK2 (SRSF protein kinase 2)
- RPS12 (ribosomal protein S12)
- FNDC3B (fibronectin type III domain containing 3B)

Decreased expression (66):
GAPDH, FN1, PDE4D, LIMS1, PDE3A, DPP10, PSD3, MMAB, TMSB10, NALF1, PITPNC1, PDE10A, INHBA, MAML3, WSB1, GPHN, CDH13, KCNQ5, ITGA2, VIM, GPC6, REV3L, EGFR, ASPH, ENO1,
ERC2, MED13L, COL6A1, SLC2A3, DLG1, SAMD4A, IMMP2L, UBE2E2, HSP90AA1, ESYT2, CD44, ZBTB20, MYH9, DOCK4, SMYD3, ARID1B, CUX1, MAP4K4, NFAT5, AKAP12, MYOF, P4HB, ERO1A, HSPA5, MYCBP2,
EFNA5, CALM1, DST, ANKRD12, DOCK5, NAP1L1, NR3C1, WDFY3, RPS6, MCL1, KTN1, KDM3A, RTN4, RPL11, THSD4, TMTC2
